# BRD-K43620258_3,5-dichloro-2-hydroxy-N-(2-methoxy-5-phenylphenyl)benzenesulfonamide_NCIH2073_6.0_h_80.0_um

Organism: Homo sapiens
Source: Harmonizome dataset LINCS L1000 CMAP Signatures of Differentially Expressed Genes for Small Molecules
Set type: small molecule perturbation
Association: gene-small molecule associations by differential expression of gene following small molecule perturbation
Measurement: gene expression by L1000 assay

Increased expression (113):
- AREG (amphiregulin)
- RGCC (regulator of cell cycle)
- MME (membrane metalloendopeptidase)
- MAMLD1 (mastermind like domain containing 1)
- CLDN3 (claudin 3)
- TNIP1 (TNFAIP3 interacting protein 1)
- MT1HL1 (metallothionein 1H like 1)
- PLAC8 (placenta associated 8)
- DUSP6 (dual specificity phosphatase 6)
- MT1M (metallothionein 1M)
- ACBD3 (acyl-CoA binding domain containing 3)
- BCR (BCR activator of RhoGEF and GTPase)
- PTX3 (pentraxin 3)
- VTCN1 (V-set domain containing T cell activation inhibitor 1)
- KLF4 (KLF transcription factor 4)
- CXCL3 (C-X-C motif chemokine ligand 3)
- TNFAIP3 (TNF alpha induced protein 3)
- SLC37A4 (solute carrier family 37 member 4)
- SOD2 (superoxide dismutase 2)
- CXCL2 (C-X-C motif chemokine ligand 2)
- CREB5 (cAMP responsive element binding protein 5)
- IER3 (immediate early response 3)
- NFKBIA (NFKB inhibitor alpha)
- PTGS2 (prostaglandin-endoperoxide synthase 2)
- PCP4 (Purkinje cell protein 4)
- CXCL8 (C-X-C motif chemokine ligand 8)
- GADD45B (growth arrest and DNA damage inducible beta)
- TXNIP (thioredoxin interacting protein)
- CXCL1 (C-X-C motif chemokine ligand 1)
- ATF3 (activating transcription factor 3)
- CAPG (capping actin protein, gelsolin like)
- PADI2 (peptidyl arginine deiminase 2)
- FOXC1 (forkhead box C1)
- 1060P11.3
- CYP2E1 (cytochrome P450 family 2 subfamily E member 1)
- OLFM4 (olfactomedin 4)
- MPO (myeloperoxidase)
- ANPEP (alanyl aminopeptidase, membrane)
- ENPP4 (ectonucleotide pyrophosphatase/phosphodiesterase 4)
- PMAIP1 (phorbol-12-myristate-13-acetate-induced protein 1)
- CDKN1C (cyclin dependent kinase inhibitor 1C)
- ASS1 (argininosuccinate synthase 1)
- BID (BH3 interacting domain death agonist)
- CCL2 (C-C motif chemokine ligand 2)
- SERPINE1 (serpin family E member 1)
- ALDOB (aldolase, fructose-bisphosphate B)
- DDIT4 (DNA damage inducible transcript 4)
- BMP2 (bone morphogenetic protein 2)
- HLA-B (major histocompatibility complex, class I, B)
- MT1H (metallothionein 1H)
- LCN2 (lipocalin 2)
- ADIRF (adipogenesis regulatory factor)
- MT1X (metallothionein 1X)
- AKT3 (AKT serine/threonine kinase 3)
- EFHD1 (EF-hand domain family member D1)
- EREG (epiregulin)
- SIK3 (SIK family kinase 3)
- DDAH1 (dimethylarginine dimethylaminohydrolase 1)
- TSC22D3 (TSC22 domain family member 3)
- WDTC1 (WD and tetratricopeptide repeats 1)
- FOSB (FosB proto-oncogene, AP-1 transcription factor subunit)
- MSLN (mesothelin)
- PNKP (polynucleotide kinase 3'-phosphatase)
- NT5E (5'-nucleotidase ecto)
- RRAS2 (RAS related 2)
- GABRP (gamma-aminobutyric acid type A receptor subunit pi)
- RGS2 (regulator of G protein signaling 2)
- TREM1 (triggering receptor expressed on myeloid cells 1)
- MMP7 (matrix metallopeptidase 7)
- VNN1 (vanin 1)
- FOSL1 (FOS like 1, AP-1 transcription factor subunit)
- MICALL1 (MICAL like 1)
- G0S2 (G0/G1 switch 2)
- H1-0 (H1.0 linker histone)
- SLCO4A1 (solute carrier organic anion transporter family member 4A1)
- SERPINA1 (serpin family A member 1)
- KDELR3 (KDEL endoplasmic reticulum protein retention receptor 3)
- XIST (X inactive specific transcript)
- KLK5 (kallikrein related peptidase 5)
- BACE2 (beta-secretase 2)
- ARHGEF2 (Rho/Rac guanine nucleotide exchange factor 2)
- VEGFA (vascular endothelial growth factor A)
- FHL1 (four and a half LIM domains 1)
- ALDH2 (aldehyde dehydrogenase 2 family member)
- CCL20 (C-C motif chemokine ligand 20)
- MT1E (metallothionein 1E)
- MT1G (metallothionein 1G)
- CD36 (CD36 molecule (CD36 blood group))
- ARHGAP29 (Rho GTPase activating protein 29)
- LIF (LIF interleukin 6 family cytokine)
- IL6 (interleukin 6)
- PELI1 (pellino E3 ubiquitin protein ligase 1)
- GADD45A (growth arrest and DNA damage inducible alpha)
- SULF1 (sulfatase 1)
- QPCT (glutaminyl-peptide cyclotransferase)
- ABL1 (ABL proto-oncogene 1, non-receptor tyrosine kinase)
- CRP (C-reactive protein)
- FHL2 (four and a half LIM domains 2)
- TGFA (transforming growth factor alpha)
- FOLR1 (folate receptor alpha)
- RRAGD (Ras related GTP binding D)
- BHLHE41 (basic helix-loop-helix family member e41)
- MT1F (metallothionein 1F)
- BIRC3 (baculoviral IAP repeat containing 3)
- IGFBP2 (insulin like growth factor binding protein 2)
- PHLDA1 (pleckstrin homology like domain family A member 1)
- HLA-C (major histocompatibility complex, class I, C)
- CD9 (CD9 molecule)
- MT2A (metallothionein 2A)
- SPRY1 (sprouty RTK signaling antagonist 1)
- GATA6 (GATA binding protein 6)
- RIPK2 (receptor interacting serine/threonine kinase 2)
- TMSB15A (thymosin beta 15A)

Decreased expression (85):
- SRGN (serglycin)
- COL7A1 (collagen type VII alpha 1 chain)
- PBK (PDZ binding kinase)
- ID3 (inhibitor of DNA binding 3)
- IGHM (immunoglobulin heavy constant mu)
- DIO2 (iodothyronine deiodinase 2)
- PLK1 (polo like kinase 1)
- COL5A1 (collagen type V alpha 1 chain)
- HSPA1A (heat shock protein family A (Hsp70) member 1A)
- ME1 (malic enzyme 1)
- IGKV1-5 (immunoglobulin kappa variable 1-5)
- COL4A5 (collagen type IV alpha 5 chain)
- GINS1 (GINS complex subunit 1)
- AKR1B10 (aldo-keto reductase family 1 member B10)
- IGKV4-1 (immunoglobulin kappa variable 4-1)
- CALR (calreticulin)
- UBE3C (ubiquitin protein ligase E3C)
- CCNA2 (cyclin A2)
- NUP62 (nucleoporin 62)
- C1S (complement C1s)
- TGFBR2 (transforming growth factor beta receptor 2)
- GRWD1 (glutamate rich WD repeat containing 1)
- ATF5 (activating transcription factor 5)
- CKAP2 (cytoskeleton associated protein 2)
- RHOBTB3 (Rho related BTB domain containing 3)
- B3GNT1
- DDX3Y (DEAD-box helicase 3 Y-linked)
- CENPA (centromere protein A)
- SERPINH1 (serpin family H member 1)
- BST2 (bone marrow stromal cell antigen 2)
- ZMYND8 (zinc finger MYND-type containing 8)
- HSPA8 (heat shock protein family A (Hsp70) member 8)
- CDH11 (cadherin 11)
- FLRT2 (fibronectin leucine rich transmembrane protein 2)
- TXNDC9 (thioredoxin domain containing 9)
- MARCKS (myristoylated alanine rich protein kinase C substrate)
- FABP5 (fatty acid binding protein 5)
- PTPRC (protein tyrosine phosphatase receptor type C)
- ALDH3A1 (aldehyde dehydrogenase 3 family member A1)
- MMP11 (matrix metallopeptidase 11)
- CSRP1 (cysteine and glycine rich protein 1)
- HPGD (15-hydroxyprostaglandin dehydrogenase)
- CXCL14 (C-X-C motif chemokine ligand 14)
- SORL1 (sortilin related receptor 1)
- PRSS23 (serine protease 23)
- LBH (LBH regulator of Wnt signaling pathway)
- MEGF9 (multiple EGF like domains 9)
- MRPL19 (mitochondrial ribosomal protein L19)
- YWHAB (tyrosine 3-monooxygenase/tryptophan 5-monooxygenase activation protein beta)
- LPAR1 (lysophosphatidic acid receptor 1)
- PRKCB (protein kinase C beta)
- KIF20A (kinesin family member 20A)
- ADI1 (acireductone dioxygenase 1)
- FYB1 (FYN binding protein 1)
- RPS11 (ribosomal protein S11)
- ASF1A (anti-silencing function 1A histone chaperone)
- BAG3 (BAG cochaperone 3)
- TSEN2 (tRNA splicing endonuclease subunit 2)
- DNAJA1 (DnaJ heat shock protein family (Hsp40) member A1)
- TMEM14A (transmembrane protein 14A)
- RIN2 (Ras and Rab interactor 2)
- RCN2 (reticulocalbin 2)
- FAM111A (FAM111 trypsin like peptidase A)
- KRT10 (keratin 10)
- CIRBP (cold inducible RNA binding protein)
- FASTKD5 (FASTK mitochondrial RNA regulator 5)
- TAGLN (transgelin)
- CKS2 (CDC28 protein kinase regulatory subunit 2)
- ITGA6 (integrin subunit alpha 6)
- AURKA (aurora kinase A)
- DNAJB1 (DnaJ heat shock protein family (Hsp40) member B1)
- CDK1 (cyclin dependent kinase 1)
- TSKU (tsukushi, small leucine rich proteoglycan)
- CCNF (cyclin F)
- CRYZ (crystallin zeta)
- JPT1 (Jupiter microtubule associated homolog 1)
- RBP1 (retinol binding protein 1)
- HOPX (HOP homeobox)
- GABRE (gamma-aminobutyric acid type A receptor subunit epsilon)
- OLFM1 (olfactomedin 1)
- TBC1D4 (TBC1 domain family member 4)
- GLIPR1 (GLI pathogenesis related 1)
- LONP2 (lon peptidase 2, peroxisomal)
- TCF4 (transcription factor 4)
- WNT5A (Wnt family member 5A)
